Set: CRCGN008_HEPG2_24H:J18
Species: Homo sapiens
Database: Harmonizome dataset Carcinogenome Chemical Perturbation Carcinogenicity Signatures
Description: DMSO perturbation at 24 h in HEPG2 (Carcinogenome)
Set type: small molecule perturbation
Association: gene-small molecule perturbation associations by differential expression of gene following small molecule perturbation
Measurement: gene expression by L1000 assay

Increased expression (104):
HLA-DMA, NMU, STAP2, CIAO3, P4HTM, CDCA4, ADRB2, EGF, PPP1R13B, AMDHD2, HLA-DRA, HEBP1, SSBP2, SLC27A3, PFKL, IKBKE, DCUN1D4, TIAM1, CHN1, OR51E2, GSTZ1, DHDDS, CZIB, SIRT3, HOXC8,
JADE2, TXNL4B, SH3GLB2, LGALS14, ZC2HC1A, LCT, CYCS, KCTD7, CBY1, PEX11B, CHURC1-FNTB, HMGCL, ARFRP1, TACO1, BBS1, PCBP3, ADH5, PPIP5K1, RAG1, SPINK5, NFATC4, CREG1, EFR3B, PXMP4, LMF1,
MKS1, KCNA10, CASZ1, BIRC7, SERTAD2, ODAD2, SLC6A5, TCL1B, DGCR6L, CD40LG, BPHL, POMT1, TXNRD2, ATG10, B4GALT7, EIF2D, OR7A5, CD207, PKLR, NELL1, ASL, TOP2B, MCAT, SGCE, SMAD1,
ZNF589, SPRING1, EPHX2, SMYD5, APBB1IP, GRIN2A, RAB11FIP3, PLEKHG5, CRTAP, POLE2, HOXA3, FGF4, UQCRC1, TOM1, MIMS2, OR10H1, CRYBA4, STX5, SLC2A4RG, DNAJC11, ST7L, DECR2, HLA-DMB, RPL29, MOXD1,
TUBA8, HPS4, TLN2, TRPM6

Decreased expression (49):
UGDH, CNDP2, DNTTIP2, PCNA, TLCD3A, IARS2, HSD17B11, CD320, LDHD, PGAM4, CAB39, SLC7A5, ST6GALNAC2, NGRN, CD58, TIMP1, CRK, FBXL12, BRD7, FAT1, DDX3Y, HSPA8, IDH1, SLC39A6, ABCD3,
ACTA1, WDR26, TRIP12, CKM, FXYD6-FXYD2, S100P, GPRC5C, RAB33A, TMEM47, RBM34, RPF1, PTEN, JAK1, ZNF222, IRAK1, RBPJ, SACS, TSPAN13, MYH2, ABTB2, IL33, NRIP1, AGTPBP1, FAM193A
